Crotamiton-750 mg/kg in Corn Oil-Rat-Liver-5d
Rattus norvegicus, Enrichr library DrugMatrix

Set type: genes differentially expressed in rat or human cells and tissues after a compound
Resource: https://ntp.niehs.nih.gov/drugmatrix/

Up-regulated or higher (305):
Abcb6, Abcc3, Acaa1b, Acat1, Acox2, Acsl4, Acsm2, Acy1, Adh1c, Adi1, Adora3, Agt, Ahcy, Ak3, Akr1a1, Akr1b15, Akr7a3, Alas1, Anapc5, Aox1, Ap2m1, Apoa1, Apoa2, Apoe, Arl2bp,
Arl8b, As3mt, Tat, Atp5f1a, Atp5f1c, Atp5f1d, Atp5mf, Atp5pb, Banf1, Bcap31, Bkgd, Bsg, C13h1orf115, C1qbp, C2, C3, Canx, Cavin3, Ccng1, Ccs, Cd14, Cdkn1a, Ces1e, Cfi, Chka,
Chmp5, Cidea, Cldn3, Clta, Clu, Comtd1, Copb2, Cops9, Copz2, Coq9, Cox19, Cpt1a, Creg1, Ctsl, Cyb5a, Cyp2c6, Cyp3a18, Cyp3a23-3a1, Ddc, Degs1, Depp1, Diaph1, Dnpep, Dusp3, Dynll2,
Ebpl, Eif4ebp1, Eif5, Emc3, Enc1, Ephx1, Etf1, Ethe1, Exosc5, Fabp1, Fam162a, Fkbp11, Fkbp1a, Fkbp5, Fmo3, Fmo5, Foxa2, Ftcd, Gabarap, Gcgr, Gda, Gdf15, Glod5, Glyatl2, Gmppa,
Gsr, Gsta2, Gstm1, Gsta3, Gstp1, Gstt1, Gstt3, Haao, Hand1, Hcfc1r1, Herpud1, Hmg20b, Hmga2, Hmgn1, Hmgn3, Hmox1, Hnrnpk, Hp, Hprt1, Il1rap, Il6r, Inhbe, Irak1, Isyna1, Ivns1abp, Katnbl1,
Kcna2, Kmo, Lamp1, Lamtor2, Ldhal1, LOC679725, Lrpprc, Lurap1l, Lyplal1, Mat1a, Mbl1, Mfsd2a, Mgst1, Micos10, Mif, Mlycd, Mrpl17, Mrpl18, Mrpl43, Mrps33, Mrps35, Mrps5, Mtss1, Mxd4, Ncln,
Ndufa5, Ninj1, Nipsnap1, Nipsnap3a, Nit1, Nlgn2, Nlrp6, Nme2, Nnt, Notch2, Npm1, Nqo1, Nr1i2, Nrbp2, Nupr1, Orm1, Os9, Osbpl9, P4hb, Pabir1, Park7, Pbld1, Pccb, Pck1, Pcsk6,
Pdia3, Pdk2, Pdk4, Pdlim1, Pecr, Perp, Pfkfb1, Pgam1, Pgap6, Pgcka1, Pgrmc1, Pigr, Plbd2, Pnpla2, Polg2, Popdc2, Ppcs, Ppif, Ppp1r3c, Ppp4r3a, Prdx1, Prelid1, Proc, Psma4, Psma6,
Psmc1, Psme1, Psme2, Ptgr1, Pttg1ip, Pxmp2, Pxmp4, Pyroxd2, Rab5if, Rack1, Rbbp7, Rdh16, Reep6, Retreg1, Rexo2, RGD1561181, RGD1563521, RGD1564906, Rhog, Rnasek, Rnf128, Rnf130, Rnf7, Rnf8, Rpl10,
Rpl10a, Rpl12, Rpl21, Rpl23, Rpl29, Rpl32, Rps10, Rps11, Rps15, Rps17, Rps19, Rps20, Rps3a, Rps5, Rps6, Rps7-ps20, Rps8, Rpsa, Rrp7a, Sars1, Sdf4, Sds, Sec11a, Sec11c, Selenbp1,
Selenow, Serpina10, Serpina3n, Slc22a1, Slc22a18, Slc25a20, Slc25a3, Slc37a4, Slc40a1, Slc48a1, Smad5, Srsf11, Srsf5, Ssr2, Sult1b1, Tcea3, Tfrc, Tgoln2, Timm23, Tmbim6, Tmed9, Tmem150a, Tmem205, Tpsb2, Tpt1,
Trappc6a, Tsku, Tspan31, Ttc1, Txn1, Ube2b, Ube2g2, Ubl3, Ugdh, Ugp2, UGT1A6, Ugt2b15, Unc50, Upb1, Uqcrc2, Uqcrh, Use1, Vdac2, Vdac3, Vmp1, Vps51, Vtn, Wbp1l, Wbp2, Wdr83os,
Xylb, Yipf1, Zeb1, Zfp354a

Down-regulated or lower (295):
Abca8a, Abcb11, Abcc6, Acaa2, Acadl, Acadm, Acads, Acly, Acox1, Acsl1, Acss2, Adtrp, Agpat2, Akr1c14, Alad, Alas2, Alb, Alcam, Aldh3a2, Amacr, Amfr, Ammecr1l, Anapc11, Ang, Anxa1,
Apcs, Apoa5, Apoc1, Atf3, Atp5mc2, Atp5mc3, Atp6v0b, Avpr1a, Azgp1, Baat, Bckdhb, Bet1, Bri3, Btf3, Bzw1, C1h11orf58, C1qc, C4bpb, C9, Ca3, Ccdc126, Cd302, Cdc42, Cdh1, Cdo1,
Chac1, Cisd1, Comt, Cope, Copz1, Cox7b, Cp, Cpb2, Cpeb4, Creld2, Crot, Ctdsp1, Cth, Ctsh, Cxcl12, Cycs, Cyp1a2, Cyp2a2, Cyp2c11, Cyp2c22, Cyp2e1, Cyp2f4, Cyp4f6, Cyp51, Cyp7a1,
Dab2ip, Dek, Dgat2, Dio1, Dlc1, Dnase1l3, Dpyd, Dpys, Dstn, Dynll1, Ebp, Echdc1, Eci3, Eef1b2, Eef2, Ehhadh, Eif2s1, Eif2s2, Eif4a1, Eif4g2, Ephx2, Erlin1, Exosc4, Fabp7, Fads1,
Fads2, Fahd2a, Fasn, Fbp1, Fcna, Fetub, Fgb, Fmo1, Fth1, G0s2, G6pc1, Gc, Glul, Gne, Gnpnat1, Gucy1b2, H1f0, Hacd2, Hacl1, Hadhb, Hal, Hao2, Helz2, Hmgcs1, Hrg,
Hsd17b2, Hspa5, Hspa8, Htra1, Ibsp, Id2, Id3, Idi1, Ier2, Igfbp3, Insig2, Itih3, Itih4, Itm2c, Ivd, Jade1, Jpt2, Jun, Kat2b, Khk, Pnp, Kynu, Lamp2, Lamtor1, Lcat,
Ldha, Lipc, LOC100125365, LOC120101643, LOC685548, Lrp1, Lsr, Macroh2a1, Mal2, Manf, Maob, Map2k5, Mpc1, Mrps24, Msmo1, Mtarc2, Mtch2, Mvd, Napa, Ndufb8, Nedd4, Nfe2l2, Nit2, Nme1, Npc2,
Nptxr, Nr1h3, Nrep, Nsdhl, Osgin1, Pah, Papss2, Pdcd6ip, Pdia4, Pdia5, Pemt, Pex5, Pfdn5, Phb2, Phlda3, Pitpnb, Plac8, Plbd1, Pmvk, Pon1, Ppa1, Ppp1cb, Prdx4, Prg2, Prkd3,
Prodh2, Prph, Psma2, Psmb3, Psmb7, Psmc2, Psmg1, Puf60, Qprt, Rarres2, Rbm8a, Rbp1, Rdh11, Reln, Retsat, RGD1309362, RGD1565157, RGD1565889, Rmnd5a, Rnase4, Rnls, Rpl39, Rpl6, RT1-Da, S100a9,
Sae1, Samm50, Sc5d, Scp2, Sdhd, Selenof, Selenop, Serf2, Serpina3c, Serpina3m, Serpind1, Serping1, Shmt2, Slc10a1, Slc16a1, Slc19a2, Slc22a7, Slc27a2, Slc34a2, Slc66a2, Slc6a13, Slco1a1, Slco2b1, Slpi, Smim14,
Smpd1, Snrnp25, Snw1, Sparc, Spcs3, Spp2, Srd5a1, Ssna1, Stac3, Stat2, Stmn1, SULT1C1, Sult1e1, Sult2a1, Sumo3, Sypl1, Tacr1, Tcp1, Tent2, Tm9sf2, Tmcc2, Tmed2, Tmed7, Tmem14c, Tmem256,
Tmpo, Tram1, Tsc22d1, Tst, Tuba1b, Tubb4b, Txnip, Tyrobp, Ubqln1, Ung, Urah, Uso1, Usp3, Vegfa, Vkorc1, Vps25, Xpo7, Yrdc, Zfp36, Zfp36l1
